Set: CPC004 VCAP 24H-loxapine succinate-10.0
Species: Homo sapiens
Database: Enrichr library LINCS L1000 Chem Pert
Set type: genes differentially expressed after treatment with a drug or compound
Resource: https://clue.io/

Up-regulated or higher (5):
- ERG28 (ergosterol biosynthesis 28 homolog)
- ELOVL6 (ELOVL fatty acid elongase 6)
- CRYGC (crystallin gamma C)
- CRYGA (crystallin gamma A)
- INTS3 (integrator complex subunit 3)

Down-regulated or lower (12):
- PSMD10 (proteasome 26S subunit, non-ATPase 10)
- ARSD (arylsulfatase D)
- CXCR4 (C-X-C motif chemokine receptor 4)
- BICD2 (BICD cargo adaptor 2)
- MDN1 (midasin AAA ATPase 1)
- LGR4 (leucine rich repeat containing G protein-coupled receptor 4)
- CHMP4A (charged multivesicular body protein 4A)
- CAD (carbamoyl-phosphate synthetase 2, aspartate transcarbamylase, and dihydroorotase)
- PPP2R5D (protein phosphatase 2 regulatory subunit B'delta)
- FZR1 (fizzy and cell division cycle 20 related 1)
- P2RY14 (purinergic receptor P2Y14)
- ALOX5AP (arachidonate 5-lipoxygenase activating protein)
